Silenced gene: SEMA7A
Species: Homo sapiens
Database: CM4AI KOLF21J CRISPRi Gene Perturbation Atlas, Harmonizome

Up-regulated genes (195):
DAW1, SLC26A9, ZNF431, TMEM255A, CX3CL1, CD34, GTSF1, CLEC18C, LMOD2, GALR3, GJB2, GLRX3, WNT8B, NNMT, LIFR, LY6S, C1QTNF12, TSSK4, GP1BB, ANXA13, FAM240C, FGFBP1, RNASE6, TRAPPC6A, TCL1B,
WFDC10A, SLC25A2, TEX101, TRPC5OS, PCDHGA2, GMIP, MPIG6B, NLRP10, PDK4, NKX2-5, OR56B4, PROZ, MAS1, UNC13C, TMEM235, VSIG8, TECRL, RNF19A, CHID1, FAM193A, IL22RA1, SPI1, OR52E5, ERVFRD-1, B4GALNT2,
OR56B2, OR14A2, SLC36A3, GPR132, SERPINC1, TLE3, SAMD11, F5, EME1, GOLGA6D, F8, OR51A4, SLC2A5, KLF4, GRM6, PDHA2, MTHFR, AICDA, DEFB109B, HES2, ZBED11, RGPD3, GPR62, CCR4, MAB21L2,
ZNF804B, NPPA, SLC28A2, TLR8, CYP1A1, CIMIP2B, SFXN5, NHERF4, CLEC1A, TTC39B, MYOM3, EMX2, GSTT4, FKBP15, CPT2, CYP4A22, BPIFC, C8A, FABP1, METTL21C, MCTS1, RP1, PLVAP, BMP10, ITGB7,
LRRC56, PTPRH, ADH6, OR1L8, GPR142, PPM1D, SLC30A4, AKTIP, ADRB3, MNX1, GJD2, OR2B11, DNAJC5B, GALP, SMIM28, CYP21A2, RHD, NWD1, KRTAP12-1, COMT, WDR41, CMTM5, FAM178B, ABHD13, TFEC,
PCDHA7, LOXL2, COMP, GCOM1, ABCD2, OR52A5, P2RX2, CDHR5, ACBD4, ADAD2, PRG4, CSF1R, RGS13, DPPA3, ZMYND10, VWA3B, CEP295NL, PRF1, S100B, GNAT1, ASCL1, DRC7, TMEM154, CTSH, OC90,
BTBD16, ANO3, CRH, OR52P1, CIMIP6, SLC6A17, SASH3, CD8B2, FAM90A12, DOK7, ANKRD62, TUBB8B, EGR3, TMEM60, EBLN1, RTL9, HP, ZFAND2B, RNF17, CCDC186, PLAAT4, CCNG1, UGT2A1, LRRC31, MAGEA10,
RNF139, FAM180A, RGS21, OSR1, FCN1, TAS2R13, CHRDL2, C1orf105, SFRP2, VWA3A, IDI2, UGT1A8, STX11, RAB44, CLEC5A, LDB1, CPLX3, CD163, ASGR2, TPSD1
